# Epirubicin (hydrochloride)_NCI-H661

Organism: Homo sapiens
Source: Harmonizome dataset Tahoe Therapeutics Tahoe 100M Perturbation Atlas
Set type: drug perturbation
Association: gene-drug perturbation associations by differential expression of gene following drug perturbation
Measurement: gene expression by RNA-seq

Epirubicin (hydrochloride) perturbation in NCI-H661 cell line (Tahoe Therapeutics)

Increased expression (100):
- HSP90AB1 (heat shock protein 90 alpha family class B member 1)
- PABPC1 (poly(A) binding protein cytoplasmic 1)
- NPM1 (nucleophosmin 1)
- HNRNPA2B1 (heterogeneous nuclear ribonucleoprotein A2/B1)
- HSPD1 (heat shock protein family D (Hsp60) member 1)
- MKI67 (marker of proliferation Ki-67)
- PEG10 (paternally expressed 10)
- ARL6IP1 (ARL6 interacting reticulophagy regulator 1)
- TMSB4X (thymosin beta 4 X-linked)
- EIF4G2 (eukaryotic translation initiation factor 4 gamma 2)
- THBS1 (thrombospondin 1)
- TOP2A (DNA topoisomerase II alpha)
- CCT5 (chaperonin containing TCP1 subunit 5)
- TPM3 (tropomyosin 3)
- RPL4 (ribosomal protein L4)
- HMGB2 (high mobility group box 2)
- DNAJC5 (DnaJ heat shock protein family (Hsp40) member C5)
- HSP90AA1 (heat shock protein 90 alpha family class A member 1)
- BZW1 (basic leucine zipper and W2 domains 1)
- CKAP5 (cytoskeleton associated protein 5)
- TPX2 (TPX2 microtubule nucleation factor)
- EIF4G1 (eukaryotic translation initiation factor 4 gamma 1)
- EEF1A1 (eukaryotic translation elongation factor 1 alpha 1)
- EPB41L2 (erythrocyte membrane protein band 4.1 like 2)
- NAMPT (nicotinamide phosphoribosyltransferase)
- ANLN (anillin, actin binding protein)
- WDR43 (WD repeat domain 43)
- CALM2 (calmodulin 2)
- NUSAP1 (nucleolar and spindle associated protein 1)
- EIF4H (eukaryotic translation initiation factor 4H)
- U2SURP (U2 snRNP associated SURP domain containing)
- HNRNPM (heterogeneous nuclear ribonucleoprotein M)
- CCNA2 (cyclin A2)
- FLNA (filamin A)
- ACSL3 (acyl-CoA synthetase long chain family member 3)
- DHX9 (DExH-box helicase 9)
- IPO7 (importin 7)
- H1-4 (H1.4 linker histone, cluster member)
- CLTC (clathrin heavy chain)
- ITGB1 (integrin subunit beta 1)
- MYH9 (myosin heavy chain 9)
- MAPRE1 (microtubule associated protein RP/EB family member 1)
- PUM1 (pumilio RNA binding family member 1)
- MCM4 (minichromosome maintenance complex component 4)
- PTPN11 (protein tyrosine phosphatase non-receptor type 11)
- CCNL1 (cyclin L1)
- CENPF (centromere protein F)
- DIAPH3 (diaphanous related formin 3)
- SF3B2 (splicing factor 3b subunit 2)
- HMGN2 (high mobility group nucleosomal binding domain 2)
- TCP1 (t-complex 1)
- ANXA1 (annexin A1)
- PABPC4 (poly(A) binding protein cytoplasmic 4)
- G2E3 (G2/M-phase specific E3 ubiquitin protein ligase)
- NONO (non-POU domain containing octamer binding)
- PRPF8 (pre-mRNA processing factor 8)
- FTH1 (ferritin heavy chain 1)
- USP3 (ubiquitin specific peptidase 3)
- SYNCRIP (synaptotagmin binding cytoplasmic RNA interacting protein)
- EZH2 (enhancer of zeste 2 polycomb repressive complex 2 subunit)
- BCLAF1 (BCL2 associated transcription factor 1)
- PSMD2 (proteasome 26S subunit ubiquitin receptor, non-ATPase 2)
- MCM3 (minichromosome maintenance complex component 3)
- PSMD14 (proteasome 26S subunit, non-ATPase 14)
- YWHAQ (tyrosine 3-monooxygenase/tryptophan 5-monooxygenase activation protein theta)
- PAICS (phosphoribosylaminoimidazole carboxylase and phosphoribosylaminoimidazolesuccinocarboxamide synthase)
- RAD23B (RAD23 nucleotide excision repair protein B)
- EIF3A (eukaryotic translation initiation factor 3 subunit A)
- MTMR3 (myotubularin related protein 3)
- ASPM (assembly factor for spindle microtubules)
- MDM2 (MDM2 proto-oncogene)
- NOLC1 (nucleolar and coiled-body phosphoprotein 1)
- ANXA5 (annexin A5)
- CDC50A (cell division cycle 50 P4-ATPase accessory subunit A)
- IL6ST (interleukin 6 cytokine family signal transducer)
- MATR3 (matrin 3)
- ATAD5 (ATPase family AAA domain containing 5)
- ILF3 (interleukin enhancer binding factor 3)
- TUBB (tubulin beta class I)
- CENPC (centromere protein C)
- EIF3E (eukaryotic translation initiation factor 3 subunit E)
- CBX3 (chromobox 3)
- ECT2 (epithelial cell transforming 2)
- SLC25A36 (solute carrier family 25 member 36)
- PRRC2A (proline rich coiled-coil 2A)
- HMGN1 (high mobility group nucleosome binding domain 1)
- TAF1D (TATA-box binding protein associated factor, RNA polymerase I subunit D)
- SMG7 (SMG7 nonsense mediated mRNA decay factor)
- CCT6A (chaperonin containing TCP1 subunit 6A)
- RHEB (Ras homolog, mTORC1 binding)
- KIF5B (kinesin family member 5B)
- SERINC1 (serine incorporator 1)
- SINHCAF (SIN3-HDAC complex associated factor)
- DMXL1 (Dmx like 1)
- CD46 (CD46 molecule)
- RTTN (rotatin)
- PNN (pinin, desmosome associated protein)
- SF1 (splicing factor 1)
- NPTN (neuroplastin)
- MYEF2 (myelin expression factor 2)

Decreased expression (100):
- IMMP2L (inner mitochondrial membrane peptidase subunit 2)
- COL11A1 (collagen type XI alpha 1 chain)
- VIM (vimentin)
- TMSB10 (thymosin beta 10)
- ERBB4 (erb-b2 receptor tyrosine kinase 4)
- GAPDH (glyceraldehyde-3-phosphate dehydrogenase)
- PHIP (PHIP subunit of CUL4-Ring ligase complex)
- COL5A2 (collagen type V alpha 2 chain)
- ADGRL2 (adhesion G protein-coupled receptor L2)
- TENM3 (teneurin transmembrane protein 3)
- RPS16 (ribosomal protein S16)
- HSP90B1 (heat shock protein 90 beta family member 1)
- CDH6 (cadherin 6)
- CDH10 (cadherin 10)
- RPS8 (ribosomal protein S8)
- PTMA (prothymosin alpha)
- CTNNA2 (catenin alpha 2)
- CADM2 (cell adhesion molecule 2)
- FNDC3B (fibronectin type III domain containing 3B)
- HS3ST5 (heparan sulfate-glucosamine 3-sulfotransferase 5)
- ANKRD33B (ankyrin repeat domain 33B)
- ROBO1 (roundabout guidance receptor 1)
- ANKRD12 (ankyrin repeat domain 12)
- RPL35A (ribosomal protein L35a)
- TPT1 (tumor protein, translationally-controlled 1)
- RPS27A (ribosomal protein S27a)
- RBMS3 (RNA binding motif single stranded interacting protein 3)
- PGK1 (phosphoglycerate kinase 1)
- PCLO (piccolo presynaptic cytomatrix protein)
- HDAC9 (histone deacetylase 9)
- CDH19 (cadherin 19)
- ITGAV (integrin subunit alpha V)
- RPLP1 (ribosomal protein lateral stalk subunit P1)
- RPL31 (ribosomal protein L31)
- WSB1 (WD repeat and SOCS box containing 1)
- HSPA5 (heat shock protein family A (Hsp70) member 5)
- RPS12 (ribosomal protein S12)
- LRRC4C (leucine rich repeat containing 4C)
- NTM (neurotrimin)
- RPL37 (ribosomal protein L37)
- RPL23 (ribosomal protein L23)
- PLPP1 (phospholipid phosphatase 1)
- ISG15 (ISG15 ubiquitin like modifier)
- LDHA (lactate dehydrogenase A)
- SPAG9 (sperm associated antigen 9)
- RAPGEF2 (Rap guanine nucleotide exchange factor 2)
- SIPA1L3 (signal induced proliferation associated 1 like 3)
- JMJD1C (jumonji domain containing 1C)
- RBM20 (RNA binding motif protein 20)
- FTL (ferritin light chain)
- NFKBIA (NFKB inhibitor alpha)
- B2M (beta-2-microglobulin)
- UACA (uveal autoantigen with coiled-coil domains and ankyrin repeats)
- BACH2 (BACH transcriptional regulator 2)
- SYT1 (synaptotagmin 1)
- GALNTL6 (polypeptide N-acetylgalactosaminyltransferase like 6)
- RPS13 (ribosomal protein S13)
- BNIP3 (BCL2 interacting protein 3)
- BMPR2 (bone morphogenetic protein receptor type 2)
- PGAP1 (post-GPI attachment to proteins inositol deacylase 1)
- NCAM2 (neural cell adhesion molecule 2)
- CITED2 (Cbp/p300 interacting transactivator with ED-rich tail 2)
- MDK (midkine)
- RPS19 (ribosomal protein S19)
- RPL37A (ribosomal protein L37a)
- HCN1 (hyperpolarization activated cyclic nucleotide gated potassium channel 1)
- RPL5 (ribosomal protein L5)
- RPL30 (ribosomal protein L30)
- PCDH9 (protocadherin 9)
- BIRC6 (baculoviral IAP repeat containing 6)
- ANK2 (ankyrin 2)
- RPS6 (ribosomal protein S6)
- ENO1 (enolase 1)
- PARD3B (par-3 family cell polarity regulator beta)
- PDIA3 (protein disulfide isomerase family A member 3)
- ACTG1 (actin gamma 1)
- MARCKS (myristoylated alanine rich protein kinase C substrate)
- BRWD1 (bromodomain and WD repeat domain containing 1)
- ZC3HAV1 (zinc finger CCCH-type containing, antiviral 1)
- RPL19 (ribosomal protein L19)
- TSC22D2 (TSC22 domain family member 2)
- GULP1 (GULP PTB domain containing engulfment adaptor 1)
- UPP1 (uridine phosphorylase 1)
- ZSWIM6 (zinc finger SWIM-type containing 6)
- PPP1R12A (protein phosphatase 1 regulatory subunit 12A)
- RPS25 (ribosomal protein S25)
- RPS24 (ribosomal protein S24)
- RPL11 (ribosomal protein L11)
- SEMA3C (semaphorin 3C)
- UBC (ubiquitin C)
- BMPR1A (bone morphogenetic protein receptor type 1A)
- NR2F1 (nuclear receptor subfamily 2 group F member 1)
- RALGAPA1 (Ral GTPase activating protein catalytic subunit alpha 1)
- RPL9 (ribosomal protein L9)
- CSNK1A1 (casein kinase 1 alpha 1)
- SETD5 (SET domain containing 5)
- SNX6 (sorting nexin 6)
- RAD51B (RAD51 paralog B)
- LOC102724023 (glutamine amidotransferase class 1 domain containing 3B)
- USP34 (ubiquitin specific peptidase 34)
